Set: BRD-K95343362
Species: Homo sapiens
Database: Harmonizome dataset LINCS L1000 CMAP Chemical Perturbation Consensus Signatures
Set type: small molecule perturbation
Association: gene-small molecule associations by differential expression of gene following small molecule perturbation
Measurement: gene expression by L1000 assay

Increased expression (212):
ZNF79, AKR1C2, CBS, VTN, IL4, GNA15, C4BPB, AKR1C1, TCP11L1, CR2, CYB5R1, TCHH, PEA15, HTRA2, HOXC13, SLC43A3, PDXK, HES2, PTGES, CHST15, POPDC3, NUPR1, TM4SF4, AKR1C4, EIF4EBP1,
C4BPA, SERPINA10, TDO2, ATP7A, F5, ALCAM, STK17B, B4GALT1, PPP1R15A, ELL2, ZPR1, ULBP1, SERTAD2, UGGT1, RRBP1, TGM3, APOC3, AHR, CBLB, SNAI1, SYNE3, FGF21, NFKBIE, SELL, HSPA5,
FOXI1, SPANXD, SNAI2, IL3, PON1, FUT1, ICOS, FOXA2, IL2, TRIB3, CDKN2A, SARS1, SH3BGR, MB, TNP1, EMILIN2, AZI2, HSPA6, YIF1A, F2, AMELY, PVR, ANGPTL8, STX10, SERPINC1,
SLPI, ALOXE3, UBASH3A, ZBTB32, PRMT2IP, CFHR5, SMPX, DOK4, DOCK5, CHAC1, CARS1, GTF2H4, MAPRE3, MXD1, RAB14, SLC3A2, ZNRD2, RARG, PRKAB2, APBB1IP, TMPRSS4, PDGFA, FOSL2, SERTAD3, SUSD4,
C8G, PDE6G, ASGR2, GFPT1, PNPO, TRAK2, VPS37B, DDIT4, CYP2E1, CDK9, NSFL1C, CDKN2B, PTPN14, MAL, CD19, MID1IP1, CLU, TMED9, PPIB, KDM6B, ZNF324B, C5, TOLLIP, TNFRSF1B, CALCR,
PER1, MUC5B, TPRA1, MAP4K2, TNNT1, C8A, ASGR1, GADD45A, PCK2, CYP4F11, IER5, CYP2D7, CD82, CDK2AP2, PLEKHF1, AARS1, LMCD1, TMEM8B, SLC6A9, PTK6, CR1, RRAS, CYP1A1, SAC3D1, GMPPA,
PRNP, PSMD4, TRMT1, ADH1A, BCL6, SLC1A5, TLR5, PACS1, CTAG2, ADAMTS8, SIGMAR1, INO80B, CFHR2, SHMT2, MYO9B, HTATIP2, KIF1C, SLC12A6, DKK1, SYNPO2L, ABHD8, ACVR1, VGLL3, CBX2, MEGF9,
NSMF, PKNOX2, CFP, GAS8-AS1, CHD1, POLDIP2, ATP6V0A4, ALDH3A1, HLCS, ZNF132, PEX5, FAM30A, HR, PYY2, CD40LG, MYH6, GTF3C5, PRB3, PFDN2, SOCS2, RFX2, C6, XBP1, ATXN2L, CPB2,
SERPINE2, SH3TC1, ADH1B, CNPY3, RIPK4, NUDT3, SPAG8, PLCB1, DNASE1L1, PHKG1, EHF, PON3

Decreased expression (253):
MSRA, GIPC2, DENND2D, HAO2, GINS3, KIF15, PSME3IP1, KIAA0319L, CEBPD, SLC12A3, NUP107, KIR3DL1, TGFBR3, KIF18B, GPR153, KIF20B, RNF186, CCDC71, ADGRA3, CEP43, SATB2, NSUN5P1, SLC22A6, PGLYRP1, NCAPG2,
LRRC19, KIF11, CADPS2, NEMP1, CCNF, TCN2, PARP8, GSPT2, KIF20A, XKR8, MYO9A, UNG, CDCA8, CENPF, DSN1, SYNRG, ARHGAP11A, TRMT2B, CHEK2, TEX15, MVB12B, USP29, XPNPEP2, CLPX, RAB22A,
NOX1, FASLG, GAL3ST4, GLYAT, MAPK10, UGT2A3, AURKA, PTH1R, LGMN, SLC13A1, TNMD, FRYL, PLCL2, ABHD18, NDN, MXRA8, NFS1, KLRK1, DHDDS, PBLD, MYL6, PTPRO, SH3GL2, SLC22A13, TEX10,
PIGB, NEIL3, ORC1, POLQ, DPP8, SIGLEC1, ATP5F1A, CRHR1, ADGRL2, MS4A4A, SLAMF8, GALNT12, SRSF5, HOXA4, DPY19L1P1, A2M, COQ7, LARS1, TLK2, PRDM4, AFF2, SFRP1, MGAT4A, PARM1, ADGRL3,
TMEM63A, ARSB, NAE1, TGS1, KIF23, TRHDE, MOG, FBXO5, RMND1, MTNAP1, TMBIM4, RNASE1, ACACB, B3GALT4, PHLDB1, OLFM4, UBE2L3, MAP6D1, PHIP, CCL13, HJURP, VTI1B, SLC5A12, SNTB2, ENOSF1,
KIR2DS4, FANCI, TLR3, ACVR2B-AS1, CNOT2, DAB2, PLTP, LITAF, SPIN2A, CCHCR1, EIF4ENIF1, PRDM10, CEP152, LEMD3, RPRM, KRTAP5-8, KLRG1, VDAC2, PPP1R12B, MSANTD2, TNFSF13B, GINS2, CAND1, SPAG5, ZW10,
FOLR2, SLC25A5, LZTR1, SLC25A40, TARP, VAMP1, SRPK1, KLHL23, PRPSAP2, GPR85, SFI1, SLC13A3, PTPRD, PRMT2, CLIC2, ACTR8, FMO1, TMEM254, ZNF302, MRPL36, HELLS, PAIP2B, SYNJ2BP, DEFA4, BRME1,
SATB1, BPTF, AFG3L2, RHOT2, CNOT1, BMX, KCNN2, DHX35, BAZ1B, CRKL, ACE2, NYX, GPHN, AMD1, ZNF107, CCL2, AMPH, MLYCD, GSTM4, WBP11, DDX46, IFFO1, ASPM, CUBN, MATK,
C2CD5, TPMT, SUOX, CENPI, ANGPTL4, MTMR9, MRS2, NDUFAF7, M6PR, FEM1B, SPDL1, METTL17, AKAP8, PLSCR4, TAS2R1, GJA4, SEMA6A, FCER1G, PRUNE2, GJC2, CDH12, SMC2, ARHGAP44, SUZ12, NPHS2,
VPS4B, CNTLN, OR3A3, DDX5, POLD3, MC2R, BARD1, TAAR2, SEC14L5, LDAH, TTC28, SLC2A4, UMOD, COX4I1, ABHD6, MCF2, TAF4, CRYAA, NAT8B, MOBP, CREBL2, BMP8A, NR1I2, KHK, DNAJC9,
TDRD7, THSD7A, KHDRBS3
